Organism: Rattus norvegicus
Source: Enrichr library DrugMatrix
Set type: genes differentially expressed in rat or human cells and tissues after a compound
Resource: https://ntp.niehs.nih.gov/drugmatrix/

Up-regulated or higher (287):
Hadh, Atp5f1d, C2, Akr7a3, C1qbp, Pts, Gsta2, Ephx1, Tmed2, Mst1, Hnrnpk, Icam1, Rps8, Sc5d, Abtb2, Psenen, Pmvk, Tram1, Akap4, Gstt3, Fetub, Akr1d1, Gda, Snx3, Slc25a10,
Sult1a1, Kmo, Eci3, Atp5pb, Magt1, Pgrmc1, Wdr83os, Alb, Gstp1, Gc, Cd14, Ybx3, Fdft1, Fkbp1a, Fech, Rack1, Rbpms2, Arap1, Bcap31, Ccs, Rdh16, Maob, Ubqln1, Syvn1, Pon1,
Sult1e1, Zfp36l1, Bkgd, Ppp1r3c, Cpped1, Auh, Rpl29, Ninj1, Nlgn2, Havcr1, Hibadh, Inmt, Psma6, Hsd17b12, Rnasek, Ppp4r3a, Ces1c, Degs1, LOC120102456, Ybx1, Rbp1, Cyp1a1, Popdc2, Cxcl9, Acat1,
Hspe1, Selenop, Ndufa10l1, Ptgr1, Tmem205, Pnrc1, Fmo3, Rps20, Macrod1, Fasn, Abcc3, Ebp, Tmem150a, Ldhd, Ccl22, Atp5f1c, Ugt2b15, Akr1c14, Canx, Pcca, Cyb5a, Fgf2, Cebpa, Ncln, Acss2,
Manba, Aldh3a2, Selenof, Fkbp11, Nsdhl, Clu, Pgk1, Hmga2, Ugdh, Reep6, Dpp4, C5l1, Dstn, Cp, Adora3, Nlrp6, C1s, Mrpl15, Echs1, Nqo1, Tprg1l, Rps11, Retsat, P4hb, Rab5a,
Nptxr, Clp1, Nnt, Gbe1, Amfr, Ndufb5, Upb1, Tacr1, Dhtkd1, Rab5if, Nme2, Banf1, Enpp3, Cdh17, Pbld1, Rpsa, Sec11c, Cdc50a, Ebpl, Mrpl30, Cfl1, Mgst1, Slc22a18, Nomo1, Acaa1b,
Brk1, Dusp3, Nop9, Slc40a1, Mif, Serpina3c, Hrk, As3mt, Adh1c, Zfyve21, Hmgcr, Hsbp1, Dusp7, Txn1, Gsr, C17h6orf62-ps1, Tmem176a, Stt3b, Sub1, Psmd2, Vrk3, Ei24, Glyatl2, Rnaset2, C13h1orf115,
Vdac3, Pdia3, Hmgcs1, Chpt1, Ftcd, Abhd14b, Ctsd, Glod5, Esd, Nfe2l2, Ddx6, Tmem134, Aox1, Rpl12, Comt, Adi1, RGD1564906, Selenbp1, Napa, Ces1e, Sert1, Manf, Smim14, Pgam1, Kank1,
Hsd17b6, Cyp1a2, Plbd2, Dnaaf9, Kcna2, G0s2, Gabarap, Sdhd, Cyp3a23-3a1, Rcbtb2, Tfrc, Serp1, Zfp36, Cnn3, Cxcl12, Cyp51, Perp, Osgin1, Pabir1, Rps19, UGT1A6, Tmt1a, Tmbim6, Sts, Gstm1, Gsta3,
Gclc, Cmbl, Larp4b, Csad, Agt, LOC120101643, Btg2, Acly, Foxa2, Sec11a, Cyp2c11, S100a16, Emc3, Mrps7, Stap2, Cops9, Msmo1, Slc22a1, Rpl32, Orm1, Lman1, Rida, Ak3, Mal2, Gclm,
Ctsc, Serpina10, Pecr, Vegfa, Hrg, Otc, Lyplal1, Ndfip1, Rnf5, Creg1, Jun, Mxd4, Vkorc1, Cyp2c6, Cand1, Xylb, Timm8a1, Inhbe, Os9, Ubl3, Bckdhb, Ugp2, Slc25a30, Immt, Cox7b,
Aifm1, Ddc, Calm3, Hspa5, Nrep, Clpx, Hprt1, Clta, Map2k5, Tmem97, Acsl4

Down-regulated or lower (313):
Abca8a, Abcb11, Abcc6, Abhd2, Abi1, Acaa2, Acadl, Acadm, Acadvl, Acox1, Actl6a, Adipor2, Adprs, Adtrp, Ahcy, Alad, Amacr, Ammecr1l, Ang, Anpep, Apcs, Apoa2, Apoa5, Apoc1, Apoe,
Asgr2, Asic3, Aspg, Tat, Atp1b1, Atp5mc2, Avpr1a, Azgp1, Baat, Babam2, Bloc1s5, Bola1, Bri3, C1h11orf58, C1qa, C1qb, C4bpb, C5h1orf210, C9, Ca3, Cavin3, Ccl6, Cd302, Cd74, Cdc42,
Cdo1, Cela1, Cfi, Cideb, Cisd1, Cisd3, Clic2, Clk4, Col18a1, Cops4, Cpb2, Cpt1a, Creld2, Crem, Crot, Crym, Csde1, Csrp1, Cstb, Cth, Ctsh, Ctsl, Cxcl1, Cycs, Cyp17a1,
Cyp2a2, Cyp2c22, Cyp2e1, Cyp2f4, Cyp3a18, Cyp4f6, Cyp7a1, Dcxr, Ddx1, Ddx54, Depp1, Dgat2, Dnajc15, Dnase1l3, Uox, Dpyd, Dpys, Dsp, Dus1l, Dusp11, Eef1b2, Eef2, Ehhadh, Eif2s1, Eif4a1,
Eif4e2, Eif5, Emc2, Enpp2, Ephx2, Etfb, F5, Fabp1, Fabp7, Fads1, Fads2, Fam98a, Fbp1, Fbxw11, Fcgrt, Fcna, Fgb, Fmo1, Fth1, G6pc1, Gars1, Ghdc, Glul, Gnmt, H1f0,
Haao, Hacd2, Hal, Hao2, Herpud1, Hp, Hpn, Hsd17b2, HSD3B, Hspa8, Htra1, Ibsp, Ier2, Insig2, Itih3, Itih4, Jade1, Jtb, Kat2b, Katnbl1, Kctd6, Khk, Klf9, Klkb1, Kynu,
Lamp2, Lamtor1, Lcat, Ldha, Ldhal1, Lipc, LOC679725, LOC685548, Lrp1, Lypla1, Macroh2a1, Mat1a, Mat2b, Mbl1, Mfsd2a, Mgat4b, Mgmt, Minpp1, Mpc1, Mrpl52, Mrps24, Mrps5, Msrb1, Mtarc1, Mtarc2,
Mtch2, Myd88, Myo1b, Naxe, Ndufa3, Ndufa5, Ndufb10, Ndufb8, Nedd8, Nipsnap1, Nit2, Npm1, Nr0b2, Nudt4, Nupr1, Olig1, Orc4, Osbpl9, Pacc1, Pah, Papss2, Pck1, Pdia5, Pemt, Pgap6,
Phb2, Pigr, Pigu, Pkdcc, Pklr, Pkp2, Plau, Plg, Plpp3, Pc, Polg2, Polr2i, Prdx1, Prkd3, Proc, Prodh2, Psma4, Psma5, Psmb3, Psmb7, Psmb9, Psmc1, Psmc2, Psmc4, Psmd13,
Psme1, Psme2, Psme4, Pttg1ip, Puf60, Pxmp4, Rab11a, Rarres2, Rbis, Rdh7, Reln, RGD1309362, RGD1561181, RGD1565157, RGD1565889, Rhoa, Rnase4, Rpl10, Rpl10a, Rpl18, Rpl39, Rpl6, Rps10, Rps15, Rps3a,
Rps6, Rrbp1, RT1-Da, Samm50, Sars1, Scp2, Sdhb, Sds, Secisbp2l, Serpina11, Serpina3m, Serpina3n, Serpind1, Serping1, Serpini2, Shmt2, Slc22a7, Slc27a2, Slc2a2, Slc37a4, Slc38a2, Slc66a2, Smad5, Snw1, Sod1,
Sparc, Spp2, Srd5a1, Stac3, Stat3, Stau1, Sult2a1, Sumo3, Swi5, Sypl1, Tbca, Tcp1, Tgoln2, Timm13, Tln2, Tmem14c, Tmem256, Tnfrsf9, Tpt1, Tsc22d1, Tsku, Tst, Tyrobp, Ube2b, Ubl4a,
Unc45a, Urah, Urod, Use1, Vamp4, Vdac2, Vtn, Wbp1l, Wfdc2, Xirp1, Xpo7, Ypel3, Zfp354a

Gene set: Zileuton-450 mg/kg in Corn Oil-Rat-Liver-5d
